Organism: Mus musculus
Source: Enrichr library HDSigDB Mouse 2021
Set type: gene signatures collected for Huntington's disease research
Resource: https://www.hdinhd.org/

Genes (26):
- Ntrk3 (neurotrophic tyrosine kinase, receptor, type 3)
- Ifih1 (interferon induced with helicase C domain 1)
- Tmem131l (transmembrane 131 like)
- Jph3 (junctophilin 3)
- Dlgap2 (DLG associated protein 2)
- Kcnj11 (potassium inwardly rectifying channel, subfamily J, member 11)
- Nfe2l1 (nuclear factor, erythroid derived 2,-like 1)
- Adamtsl2 (ADAMTS-like 2)
- Fdps (farnesyl diphosphate synthetase)
- Ankrd33b (ankyrin repeat domain 33B)
- Fgf14 (fibroblast growth factor 14)
- Neurod2 (neurogenic differentiation 2)
- Dcaf7 (DDB1 and CUL4 associated factor 7)
- Myd88 (myeloid differentiation primary response gene 88)
- Ndn (necdin, MAGE family member)
- Mpped1 (metallophosphoesterase domain containing 1)
- Cdk5rap1 (CDK5 regulatory subunit associated protein 1)
- Prom2 (prominin 2)
- Tbc1d22a (TBC1 domain family, member 22a)
- Ankrd35 (ankyrin repeat domain 35)
- Sfrp1 (secreted frizzled-related protein 1)
- Zbtb16 (zinc finger and BTB domain containing 16)
- Pphln1 (periphilin 1)
- Heph (hephaestin)
- Cox14 (cytochrome c oxidase assembly protein 14)
- Pop5 (processing of precursor 5, ribonuclease P/MRP family (S. cerevisiae))

Gene list: ChIP-seq For H3K27ac In HdhQ150 Vs WT Down GSE140117
Study: GSE140117
